# CPC012 ASC 24H-stock3s-04022-10.0

Organism: Homo sapiens
Source: Enrichr library LINCS L1000 Chem Pert
Set type: genes differentially expressed after treatment with a drug or compound
Resource: https://clue.io/

Up-regulated or higher (88):
- ERAP1 (endoplasmic reticulum aminopeptidase 1)
- CD163 (CD163 molecule)
- DICER1 (dicer 1, ribonuclease III)
- OGT (O-linked N-acetylglucosamine (GlcNAc) transferase)
- LHCGR (luteinizing hormone/choriogonadotropin receptor)
- E2F2 (E2F transcription factor 2)
- EPN2 (epsin 2)
- MAIP1 (matrix AAA peptidase interacting protein 1)
- ZNF586 (zinc finger protein 586)
- MVB12B (multivesicular body subunit 12B)
- UBQLN2 (ubiquilin 2)
- PHKB (phosphorylase kinase regulatory subunit beta)
- ERLIN1 (ER lipid raft associated 1)
- THY1 (Thy-1 cell surface antigen)
- CD93 (CD93 molecule)
- ABCA5 (ATP binding cassette subfamily A member 5)
- HSPG2 (heparan sulfate proteoglycan 2)
- ANP32A (acidic nuclear phosphoprotein 32 family member A)
- MELK (maternal embryonic leucine zipper kinase)
- RBM15B (RNA binding motif protein 15B)
- NOP14-AS1 (NOP14 antisense RNA 1)
- CNTN1 (contactin 1)
- IGHM (immunoglobulin heavy constant mu)
- DNAH9 (dynein axonemal heavy chain 9)
- DTL (denticleless E3 ubiquitin protein ligase adapter)
- SYK (spleen associated tyrosine kinase)
- NRL (neural retina leucine zipper)
- CHEK1 (checkpoint kinase 1)
- TUBB6 (tubulin beta 6 class V)
- ASB4 (ankyrin repeat and SOCS box containing 4)
- PPP2R5D (protein phosphatase 2 regulatory subunit B'delta)
- DBH (dopamine beta-hydroxylase)
- DCAF10 (DDB1 and CUL4 associated factor 10)
- ABCA1 (ATP binding cassette subfamily A member 1)
- BMP3 (bone morphogenetic protein 3)
- CDH17 (cadherin 17)
- NRF1 (nuclear respiratory factor 1)
- C5 (complement C5)
- CPA4 (carboxypeptidase A4)
- ARPC2 (actin related protein 2/3 complex subunit 2)
- ALPG (alkaline phosphatase, germ cell)
- DTNA (dystrobrevin alpha)
- ADRB3 (adrenoceptor beta 3)
- HSPH1 (heat shock protein family H (Hsp110) member 1)
- HEMK1 (HemK methyltransferase 1, mitochondrial release factors N(5)-glutamine)
- NPBWR2 (neuropeptides B and W receptor 2)
- SYNGR3 (synaptogyrin 3)
- CGGBP1 (CGG triplet repeat binding protein 1)
- PTK2B (protein tyrosine kinase 2 beta)
- ALMS1 (ALMS1 centrosome and basal body associated protein)
- ITGA5 (integrin subunit alpha 5)
- IFNA2 (interferon alpha 2)
- CDHR1 (cadherin related family member 1)
- APBB2 (amyloid beta precursor protein binding family B member 2)
- CHIC2 (cysteine rich hydrophobic domain 2)
- DDX18 (DEAD-box helicase 18)
- COPS7A (COP9 signalosome subunit 7A)
- EMC7 (ER membrane protein complex subunit 7)
- PMP22 (peripheral myelin protein 22)
- PKLR (pyruvate kinase L/R)
- SMC1A (structural maintenance of chromosomes 1A)
- GCAT (glycine C-acetyltransferase)
- ASRGL1 (asparaginase and isoaspartyl peptidase 1)
- CCL25 (C-C motif chemokine ligand 25)
- ASCC1 (activating signal cointegrator 1 complex subunit 1)
- GLUL (glutamate-ammonia ligase)
- CROCC (ciliary rootlet coiled-coil, rootletin)
- HSD17B11 (hydroxysteroid 17-beta dehydrogenase 11)
- PRB1 (proline rich protein BstNI subfamily 1)
- PLXNA1 (plexin A1)
- RPA2 (replication protein A2)
- COL1A1 (collagen type I alpha 1 chain)
- TRIM13 (tripartite motif containing 13)
- TBC1D1 (TBC1 domain family member 1)
- MNAT1 (MNAT1 component of CDK activating kinase)
- ACTL6B (actin like 6B)
- GAPVD1 (GTPase activating protein and VPS9 domains 1)
- NTRK2 (neurotrophic receptor tyrosine kinase 2)
- BBLN (bublin coiled coil protein)
- CYB5A (cytochrome b5 type A)
- TIMP2 (TIMP metallopeptidase inhibitor 2)
- HOXB8 (homeobox B8)
- GUCY1B1 (guanylate cyclase 1 soluble subunit beta 1)
- PLCE1 (phospholipase C epsilon 1)
- TRAPPC3 (trafficking protein particle complex subunit 3)
- EHD1 (EH domain containing 1)
- GYS1 (glycogen synthase 1)
- ASGR1 (asialoglycoprotein receptor 1)

Down-regulated or lower (77):
- CAPRIN2 (caprin family member 2)
- ARL6IP1 (ARL6 interacting reticulophagy regulator 1)
- NUMA1 (nuclear mitotic apparatus protein 1)
- EIF3M (eukaryotic translation initiation factor 3 subunit M)
- BHLHE40 (basic helix-loop-helix family member e40)
- CDKN1C (cyclin dependent kinase inhibitor 1C)
- RNMT (RNA guanine-7 methyltransferase)
- DCAF8 (DDB1 and CUL4 associated factor 8)
- LAMA3 (laminin subunit alpha 3)
- RAB27A (RAB27A, member RAS oncogene family)
- PLXNC1 (plexin C1)
- NR2C2 (nuclear receptor subfamily 2 group C member 2)
- ETV5 (ETS variant transcription factor 5)
- EVA1B (eva-1 homolog B)
- NUP133 (nucleoporin 133)
- MSH6 (mutS homolog 6)
- ADGRB3 (adhesion G protein-coupled receptor B3)
- COPE (coat protein complex I subunit epsilon)
- ZNHIT6 (zinc finger HIT-type containing 6)
- ASGR2 (asialoglycoprotein receptor 2)
- CD68 (CD68 molecule)
- H2BC12 (H2B clustered histone 12)
- CDC20 (cell division cycle 20)
- GHR (growth hormone receptor)
- SHC1 (SHC adaptor protein 1)
- AFM (afamin)
- TSR3 (TSR3 ribosome maturation factor)
- HBB (hemoglobin subunit beta)
- ZNF395 (zinc finger protein 395)
- DNAH3 (dynein axonemal heavy chain 3)
- ADAM3A (ADAM metallopeptidase domain 3A (pseudogene))
- IL27RA (interleukin 27 receptor subunit alpha)
- POP4 (POP4 ribonuclease P/MRP subunit)
- AP3D1 (adaptor related protein complex 3 subunit delta 1)
- ARHGAP33 (Rho GTPase activating protein 33)
- OGFOD2 (2-oxoglutarate and iron dependent oxygenase domain containing 2)
- TENT4A (terminal nucleotidyltransferase 4A)
- EFCAB14 (EF-hand calcium binding domain 14)
- COL4A3 (collagen type IV alpha 3 chain)
- DFFB (DNA fragmentation factor subunit beta)
- GNAI3 (G protein subunit alpha i3)
- PIK3R4 (phosphoinositide-3-kinase regulatory subunit 4)
- CCNL2 (cyclin L2)
- CPNE1 (copine 1)
- CLEC7A (C-type lectin domain containing 7A)
- CYP51A1 (cytochrome P450 family 51 subfamily A member 1)
- CNOT4 (CCR4-NOT transcription complex subunit 4)
- STAT5B (signal transducer and activator of transcription 5B)
- NTRK2 (neurotrophic receptor tyrosine kinase 2)
- ERAL1 (Era like 12S mitochondrial rRNA chaperone 1)
- IL6 (interleukin 6)
- BABAM2 (BRISC and BRCA1 A complex member 2)
- APOA1 (apolipoprotein A1)
- NR2E1 (nuclear receptor subfamily 2 group E member 1)
- APBB2 (amyloid beta precursor protein binding family B member 2)
- WBP1L (WW domain binding protein 1 like)
- EID1 (EP300 interacting inhibitor of differentiation 1)
- BNIP3 (BCL2 interacting protein 3)
- DHRS7 (dehydrogenase/reductase 7)
- CD58 (CD58 molecule)
- CMAHP (cytidine monophospho-N-acetylneuraminic acid hydroxylase, pseudogene)
- CDS2 (CDP-diacylglycerol synthase 2)
- IDH3G (isocitrate dehydrogenase (NAD(+)) 3 non-catalytic subunit gamma)
- GAB2 (GRB2 associated binding protein 2)
- MEF2C (myocyte enhancer factor 2C)
- IDH2 (isocitrate dehydrogenase (NADP(+)) 2)
- LMF2 (lipase maturation factor 2)
- HNRNPL (heterogeneous nuclear ribonucleoprotein L)
- MAPKAPK2 (MAPK activated protein kinase 2)
- EIF5A (eukaryotic translation initiation factor 5A)
- FEV (FEV transcription factor, ETS family member)
- ABCF3 (ATP binding cassette subfamily F member 3)
- CLSTN1 (calsyntenin 1)
- ITM2B (integral membrane protein 2B)
- PAK4 (p21 (RAC1) activated kinase 4)
- FLAD1 (flavin adenine dinucleotide synthetase 1)
- CAPNS1 (calpain small subunit 1)
